PFKFB4
Homo sapiens, CM4AI KOLF21J CRISPRi Gene Perturbation Atlas, Harmonizome

Up-regulated genes (220):
SLC28A1, H2AC6, GRIN2C, AGBL4, LYZ, HSPA8, IRX5, TMEM132C, VSIG10L2, OOSP1, EDIL3, PAGE4, P2RX6, CYP4F12, PTH, OR9H1, ARB2A, RRAS, ICAM1, CA9, EZHIP, SLC25A45, KREMEN1, GALNT5, NKX6-2,
LRG1, ASB14, TNPO3, TRIM28, ZNF724, CLINT1, ABCD2, VSIR, FADD, NUPR1, DAW1, ARMC1, HMOX1, FBXL2, ARMC2, RETNLB, DEFB1, CACNG3, TTC24, NEMP1, RGPD2, NOX1, OSR2, LRRK2, TMEM225B,
PAEP, CRX, TMPRSS6, ABCA5, NME8, MTM1, TFF3, DQX1, RSPH4A, GALNT9, LAMB4, NEUROG3, TBX18, CCDC159, SULT1A4, SYT5, RAB4A, AGR2, SLC22A16, PTPN12, TACSTD2, PKD2L1, AIP, TMEM176B, CCL15,
UPK3B, SPATA25, TAFA1, PRSS41, FRMD7, TEKT5, MYH1, AP4M1, H2BC10, GYPB, SH2D4B, TNFSF4, CCNB2, PSAPL1, C1QTNF2, PTPRT, LRRC38, NPIPB8, EOMES, CTSS, ZBED6, EPHA5, C10orf90, CD48, TMEM31,
ACOT13, TEX12, FBXL17, TRAF7, LRCH2, TFAP2B, PRSS54, CNR2, PACRGL, CFI, KCNJ1, ATP8A2, FAM186A, GRAP, C3orf80, IGIP, DYNAP, FBXW10, RRH, DNAJB2, EXD1, SPINK4, RELN, ITGB7, DPEP2NB,
SPAG4, SCG2, MAGED4, SPATA31A6, C1QL4, GRM6, BTBD19, HUS1B, TSPAN5, COLGALT1, APOA1, TCF7L1, LCN1, ZNF396, LGSN, SCNN1G, NUP188, RBBP8NL, PLGLB1, KCNH4, ANO6, PLP1, LRRC32, USP26, YY2,
KLRK1, CLEC19A, POU2AF3, CX3CR1, MYH4, FGF20, SMIM43, ACAP3, FAM163A, OR2T8, CPA2, GNG5B, USP7, TUBGCP5, LEP, DESI2, TIGIT, COX16, RPE65, AJM1, NIPSNAP1, GAS2L2, CRTAM, CHIT1, SLC4A10,
STMND1, SCGN, ASPG, PITX2, QRFP, ALG10B, NTS, SEMA7A, LOC124903233, SLC22A11, MTTP, TIE1, YWHAH, TRPM5, TASP1, FAM3D, TSHB, PCLO, ANXA2R, ANKRD55, OR2AT4, CLVS1, NTRK1, MAP1LC3C, BID,
ALOXE3, WFDC13, SLC22A13, LRBA, GALR3, GYS2, MMP20, TADA1, SPINK13, ANXA10, ADRM1, SPACA1, ASIC4, CSNK2A3, IMMP1L, IQCH, CYSLTR2, KCNA2, SCNN1B, RUVBL1
